Organism: Homo sapiens
Source: Harmonizome dataset Tahoe Therapeutics Tahoe 100M Perturbation Atlas
Set type: drug perturbation
Association: gene-drug perturbation associations by differential expression of gene following drug perturbation
Measurement: gene expression by RNA-seq

Increased expression (100):
GAPDH, POTEF, EEF2, GPRC5A, TXNRD1, VIM, KTN1, PABPC1, BIRC3, RPS6, RPS8, EZR, JMJD1C, HSP90AB1, FTL, ZFP36L1, P4HA1, RPS27, KMT2E, MT1E, B2M, RPS12, MT2A, ISG15, RPL12,
AKAP9, TXNIP, RACK1, TOP2A, SPAG9, RPS19, AREG, BPTF, SET, PCBP2, PHLDA1, UBXN4, NFKBIA, RPS2, GOLGA4, MKI67, SQSTM1, NPM1, RPS13, MATR3, RPS14, HSP90AA1, ERBIN, BCAS3, PRRC2C,
GOLGB1, HSP90B1, DARS1, KDM2A, SYAP1, RPL23, NUCKS1, BRD4, COL5A2, USP9X, HSPA9, WARS1, XPO1, TPR, SYNE2, SIK3, GPBP1, CCDC88A, ANP32B, MB21D2, FOSL1, RPL39, IFITM3, RPLP2, SEC24A,
EIF2AK2, YBX3, PPIG, EIF4G2, TBK1, ARID4B, PCM1, TAX1BP1, PTP4A2, HMGA1, IFITM1, OPTN, CEP350, RPL17-C18orf32, ACTR2, P4HB, ARRDC3, ZFAND3, PDIA3, LRBA, RPL5, UBE2D3, SMC4, PHC3, SEPTIN7

Decreased expression (100):
- CD44 (CD44 molecule (IN blood group))
- NFAT5 (nuclear factor of activated T cells 5)
- IMMP2L (inner mitochondrial membrane peptidase subunit 2)
- PSD3 (pleckstrin and Sec7 domain containing 3)
- GBE1 (1,4-alpha-glucan branching enzyme 1)
- IL1RAPL1 (interleukin 1 receptor accessory protein like 1)
- ZDHHC14 (zDHHC palmitoyltransferase 14)
- CADM2 (cell adhesion molecule 2)
- APP (amyloid beta precursor protein)
- FMNL2 (formin like 2)
- SRGAP1 (SLIT-ROBO Rho GTPase activating protein 1)
- TM4SF1 (transmembrane 4 L six family member 1)
- EHBP1 (EH domain binding protein 1)
- AGAP1 (ArfGAP with GTPase domain, ankyrin repeat and PH domain 1)
- MACF1 (microtubule actin crosslinking factor 1)
- TMSB10 (thymosin beta 10)
- ARHGAP5 (Rho GTPase activating protein 5)
- TMSB4X (thymosin beta 4 X-linked)
- DLG1 (discs large MAGUK scaffold protein 1)
- BCAR3 (BCAR3 adaptor protein, NSP family member)
- CSMD3 (CUB and Sushi multiple domains 3)
- SLC4A7 (solute carrier family 4 member 7)
- SEMA3A (semaphorin 3A)
- CMIP (c-Maf inducing protein)
- DOCK11 (dedicator of cytokinesis 11)
- CAPRIN2 (caprin family member 2)
- PRELID2 (PRELI domain containing 2)
- RIGI (RNA sensor RIG-I)
- ADARB1 (adenosine deaminase RNA specific B1)
- RASSF8 (Ras association domain family member 8)
- PDE10A (phosphodiesterase 10A)
- DENND1A (DENN domain containing 1A)
- HIVEP3 (HIVEP zinc finger 3)
- KCNMA1 (potassium calcium-activated channel subfamily M alpha 1)
- STK17A (serine/threonine kinase 17a)
- EFNA5 (ephrin A5)
- SDK1 (sidekick cell adhesion molecule 1)
- SCD (stearoyl-CoA desaturase)
- DST (dystonin)
- DNER (delta/notch like EGF repeat containing)
- THSD4 (thrombospondin type 1 domain containing 4)
- CFAP299 (cilia and flagella associated protein 299)
- ERRFI1 (ERBB receptor feedback inhibitor 1)
- STAT1 (signal transducer and activator of transcription 1)
- LRRC49 (leucine rich repeat containing 49)
- TNS3 (tensin 3)
- ASAP1 (ArfGAP with SH3 domain, ankyrin repeat and PH domain 1)
- LPP (LIM domain containing preferred translocation partner in lipoma)
- LOXL2 (lysyl oxidase like 2)
- SERPINE1 (serpin family E member 1)
- PTPRF (protein tyrosine phosphatase receptor type F)
- VCL (vinculin)
- NT5E (5'-nucleotidase ecto)
- FLNB (filamin B)
- KDM4B (lysine demethylase 4B)
- SERPINB9 (serpin family B member 9)
- ZC3HAV1 (zinc finger CCCH-type containing, antiviral 1)
- ZNF217 (zinc finger protein 217)
- TRIO (trio Rho guanine nucleotide exchange factor)
- AEBP2 (AE binding protein 2)
- PTK2 (protein tyrosine kinase 2)
- HPCAL1 (hippocalcin like 1)
- HSPA5 (heat shock protein family A (Hsp70) member 5)
- TFPI (tissue factor pathway inhibitor)
- NEK10 (NIMA related kinase 10)
- NHSL1 (NHS like 1)
- TTC28 (tetratricopeptide repeat domain 28)
- PRG2 (proteoglycan 2, pro eosinophil major basic protein)
- NAV2 (neuron navigator 2)
- KDM4C (lysine demethylase 4C)
- OSMR (oncostatin M receptor)
- LRRFIP1 (LRR binding FLII interacting protein 1)
- BCKDHB (branched chain keto acid dehydrogenase E1 subunit beta)
- TSC22D1 (TSC22 domain family member 1)
- GNB1 (G protein subunit beta 1)
- HLA-B (major histocompatibility complex, class I, B)
- LDHA (lactate dehydrogenase A)
- EGFR (epidermal growth factor receptor)
- IGF1R (insulin like growth factor 1 receptor)
- RAP2B (RAP2B, member of RAS oncogene family)
- RAD51B (RAD51 paralog B)
- TBC1D22A (TBC1 domain family member 22A)
- TANC2 (tetratricopeptide repeat, ankyrin repeat and coiled-coil containing 2)
- SLC25A36 (solute carrier family 25 member 36)
- NPAS2 (neuronal PAS domain protein 2)
- DOCK1 (dedicator of cytokinesis 1)
- ANKRD11 (ankyrin repeat domain 11)
- EXOC4 (exocyst complex component 4)
- CCDC91 (coiled-coil domain containing 91)
- SMURF2 (SMAD specific E3 ubiquitin protein ligase 2)
- SMAD3 (SMAD family member 3)
- SUPT3H (SPT3 homolog, SAGA and STAGA complex component)
- AHNAK (AHNAK nucleoprotein)
- INTS6 (integrator complex subunit 6)
- MCTP1 (multiple C2 and transmembrane domain containing 1)
- MTCL1 (microtubule crosslinking factor 1)
- TAS2R14 (taste 2 receptor member 14)
- PYGL (glycogen phosphorylase L)
- SMURF1 (SMAD specific E3 ubiquitin protein ligase 1)
- TPT1 (tumor protein, translationally-controlled 1)

Gene set: 9-ING-41_MIA PaCa-2
9-ING-41 perturbation in MIA PaCa-2 cell line (Tahoe Therapeutics)
